Neratinib (maleate)_J82
Homo sapiens, Harmonizome dataset Tahoe Therapeutics Tahoe 100M Perturbation Atlas

Neratinib (maleate) perturbation in J82 cell line (Tahoe Therapeutics)

Set type: drug perturbation
Association: gene-drug perturbation associations by differential expression of gene following drug perturbation
Measurement: gene expression by RNA-seq

Increased expression (100):
TXNRD1, MYH9, AHNAK, TRIO, ABCA1, FHIT, FTH1, RAD51B, MAP1B, SCD, NAV2, FLNB, SQSTM1, LRMDA, SLC12A8, ENO1, NIBAN1, PRELID2, ASAP1, IMMP2L, ITGA3, FLNA, UGCG, PCBP2, TPD52,
PLEC, HSP90AA1, IARS1, WWOX, PKM, PLOD2, ZNF148, LPP, DST, DYNC1H1, FNDC3B, RNF213, POTEF, ASPH, AXL, PCLO, PALM2AKAP2, CTNNA1, KLF7, EIF4G2, CANX, PARP14, TEAD1, SEPTIN9, YWHAZ,
KTN1, MYCBP2, APP, STAT1, KRT7, TPM3, PFKP, ECPAS, EGFR, MSN, COL5A1, SLC38A1, TBC1D5, CEP250, IQGAP1, NCOA6, SMAD3, PRRC2B, ADM, SPTAN1, AGAP1, HSPA9, NFE2L1, MAP4, MACF1,
LDHA, ANKRD11, HUWE1, PRKDC, PARP4, ZEB2, ANXA2, XPO1, NCOR2, PTPRG, ERBIN, SLC7A11, SPTBN1, SMYD3, GSK3B, CTTN, YEATS2, PHC3, EXOC4, AARS1, LOXL2, BCL2L1, ATXN1, IGF2R, PRRC2A

Decreased expression (100):
FN1, IGFBP3, EXT1, MT2A, PHACTR1, ABI3BP, RBMS3, GLIS3, SLIT2, HLA-B, IGFBP5, TMSB10, CXCL8, INTS6, TLE4, SEMA5A, ADAMTS6, TPT1, TFPI, VCL, SMC4, SPOCK1, RPS3, SMURF2, NALF1,
TGFB2, NDRG1, NABP1, HLA-A, DTNA, RPS19, MT1X, RAP1B, LOX, SAMD4A, LYPD6B, RPL26, POSTN, CAST, CUL4B, GAPDH, MYL12B, AKAP12, F3, SULF1, GNB1, ZNF804A, ARHGAP24, RPL37, ADAM32,
DDX5, ABL2, FRMD4A, BMPER, ZSWIM6, TRPC4, HNRNPH1, PDE1C, ERRFI1, ITGA1, PFN1, BRIP1, RPL30, VEGFC, RPL9, TM4SF1, GLIPR1, TMSB4X, WNT2B, RPS17, RPL35A, GLRX, RPL34, HIVEP3, ANKUB1,
RPL11, VGLL3, RPL36, PPP1R10, TIMP3, HMGB1, PDLIM5, STARD13, CCBE1, MAML2, SSR3, DPYD, CCDC80, RPL37A, CD59, BTG1, NT5E, NFKBIZ, RACK1, TNFAIP3, ARL6IP1, RPL5, PTX3, VIM, FRMPD4
